Gene set: DTL
Species: Homo sapiens
Database: Enrichr library LINCS L1000 CRISPR KO Consensus Sigs
Set type: genes differentially expressed after knockdown, knockout, mutation or overexpression of the named gene
Resource: https://maayanlab.cloud/sigcom-lincs/#/Download

Up-regulated or higher (244):
DOCK9, OAS2, DDIT4, FSCN1, MUC13, PIM1, POLD4, MAF, CEACAM5, MX2, LAMB3, RTP4, CCL20, YPEL5, CD9, ACKR3, OAS1, KLK6, SERPINB5, ZC3H12A, NDRG1, QPCT, LIMS1, ZKSCAN1, CD55,
TNIP1, PMEPA1, OAS3, SAMD9, SIK1, RASSF2, IRF7, MICAL2, ZBED2, SOX9, SIRPA, DST, SPRR2B, LAMC2, KRT14, RSAD2, ZMAT3, ABCG1, TRIB1, TRIM16, IL6R, CXCL8, LAMA3, PLAU, SUSD6,
MMP10, MFAP3L, EIF5, TIPARP, ZNF91, CTSB, SLC31A2, MX1, RND3, CEMIP, ISG20, TCTA, JUP, DEFB1, LIMK2, SAT1, TNFAIP2, GAB2, PARP12, TXLNA, DRAM1, CDH17, KLK10, CX3CR1, MAP1LC3B,
COL5A2, CTTN, HSPA1A, GPX1, NPC1, CTSS, FHL2, SCNN1A, CFB, FUT8, CA12, FOSL2, RGCC, IFNGR1, BCL2A1, SQSTM1, IFI35, COL11A1, EIF2S3, HLA-F, WASHC4, CXCL5, IFIT3, MVP, LRP10,
RRBP1, DUSP4, CRK, MET, RNASET2, ATP9A, GABARAPL1, IL1B, IGF2R, IL36G, SDC4, ATP10A, STK38, TNFSF4, TMEM184B, PPFIA1, HLA-C, HMOX1, SP100, IFI27, PXDN, ABLIM1, STAT1, ABCA1, LGALS3BP,
RELB, KRT23, PSAP, BIK, LRRC8D, P4HA2, SLC7A11, IFIH1, LIF, TNFSF10, NCOR2, CSTB, TMEM176B, TSPO, HBEGF, SEMA3C, BCL3, SLC30A1, SLC12A2, INHBA, IFI44L, OPTN, SMAD3, NEDD9, PI3,
IL32, HERC6, CXCL10, KLF6, HBB, IRF9, CXCL3, THBS2, PDZK1IP1, GRAMD2B, TSPAN8, MYRF, NBPF10, F2RL1, SLC2A1, TRIM22, SOX4, IFITM1, GSTP1, ANO1, MFAP5, WSB1, BSDC1, JUNB, SERPINI1,
RRAGC, TAP1, TPP1, NCF2, WIPI1, HERPUD1, SPATS2L, CARMIL1, CHST15, TICAM1, SGK1, BTG2, MKNK2, TUBB2A, HSPB1, UPP1, AMIGO2, CARD10, OSBPL10, LOXL2, IFI44, TUFT1, SERINC5, NRCAM, LCN2,
AOC1, JAG1, FOXO1, IFIT1, DDX3X, TNFAIP3, XAF1, IFI6, RAB29, CXCL1, TNFRSF10B, EIF5A, SPATA20, CALB1, RIN2, CXCL2, SOD2, IRF1, EFNA1, EGFL6, ATF3, HLA-E, RAB11FIP1, GPX2, RAPGEF2,
CADM1, DDX60, AIM2, GPR137B, CDKN1A, BAMBI, KRT17, PLXNA1, PPP1R15A, HECA, HLA-B, ISG15, PTPRE, PTHLH, PLAUR, BPGM, PSMB8, NPAS2, NFKBIA

Down-regulated or lower (244):
A2M ABCE1 ACAT2 ADH1B ADK AGR2 AIMP1 AKAP7 AKR7A2 ALB ANP32E APOB APOBEC3B APOD APOH ARHGAP11A ARHGAP19 ARL6IP1 ASF1B ASPM ATAD2 AURKA AURKB BEX1 BIRC5
BUB1 C7 CAMP CCL19 CCL21 CCNA2 CCNB2 CCNF CCP110 CD302 CD59 CDC20 CDC25C CDCA3 CDCA4 CDCA8 CDK1 CDKN2C CDKN3 CDT1 CENPA CENPF CENPM CENPU CENPX
CEP55 CHEK1 CHEK2 CHI3L1 CHRDL1 CKS1B CKS2 COL4A3 COQ2 CPVL CRIP2 CRISP3 CTNNAL1 CXCL12 CYB5A CYBRD1 CYP1B1 DBF4 DCK DCXR DEK DEPDC1 DHCR24 DHCR7 DKK1
DLGAP5 DLK1 DPT DPYD DSCC1 DTYMK EIF4E ELOVL6 ERCC6L ESPL1 EXOSC9 FABP7 FADS1 FAM216A FASN FBXO11 FBXO5 FEN1 FGFR3 FGG FIS1 FOXM1 FST FXYD1 G6PD
GABRP GINS2 GLB1L2 GLUL GSTA1 GTSE1 HADH HHEX HJURP HMGB1 HMGB2 HMGCS1 HMGN2 HMGN5 HMMR HNRNPD HPF1 IDI1 INSIG1 ISL1 ITGAE ITGB3BP KIF11 KIF15 KIF18A
KIF18B KIF20A KIF20B KIF22 KIF23 KIF4A KIFC1 KLHDC3 KRT19 LBR LEPR LGALS1 LMNB1 LMNB2 LSM6 LTF MAD2L1 MAOA MB MCM2 MCRS1 MEIS2 MELK METTL18 MGP
MRPL12 MSMO1 MYBL1 MYBL2 MYH11 NCAPD3 NCAPG NCAPH NDC80 NDUFB6 NEIL3 NEK2 NFATC3 NPTX2 NPY1R NR2F1 NR2F2 NRGN NSD2 NUDT1 NUSAP1 OIP5 OLFM1 ORC1 PARPBP
PDE8B PDLIM3 PEX11A PIMREG PLK1 POLE2 POLE3 POLR2D PPA2 PRC1 PRIM1 PSIP1 PSRC1 PTTG1 RACGAP1 RAD51C RBL1 RFC3 RMI1 RPA3 RPS4Y1 RPS5 SAP30 SAXO6 SETMAR
SFRP1 SHCBP1 SIVA1 SKP2 SLC37A4 SMC2 SNRPA SPA17 SPC25 SRSF7 SSBP2 STMN1 STXBP2 SUV39H1 TACC3 TAF15 TAF9B TBCD TCEAL9 THYN1 TK1 TMA16 TMEM38B TMPO TMSB15A
TNNT1 TOP2A TPSAB1 TPSB2 TPX2 TRMT5 TROAP TSPAN13 TTK UBE2C USP1 USP13 VPS13A VRK1 VTCN1 YEATS4 YKT6 ZDHHC6 ZWINT
